# theobromine-2995

Organism: Homo sapiens
Source: Harmonizome dataset CMAP Signatures of Differentially Expressed Genes for Small Molecules
Set type: small molecule perturbation
Association: gene-small molecule associations by differential expression of gene following small molecule perturbation
Measurement: gene expression by microarray

Increased expression (98):
MTHFR, CEMP1, EFNB3, SMAD5, DCN, CD1E, JAM2, KMO, TMEM242, NFKBIL1, GSG1, MMP3, CD300C, ZNF76, CCN6, XRCC6, BCAS3, LEF1, SHMT1, GSPT1, CHMP6, LEP, LLPH, HAPLN1, GABARAPL1,
TRPS1, MYH8, PXDC1, FDPS, PVR, LIMS2, CFAP410, PLCL2, ESR2, DTX2P1-UPK3BP1-PMS2P11, STK3, MYOZ3, GP5, PKP1, COX6A2, ITPR2, RPL3L, NRG2, PAPPA, MAP2K7, ST3GAL4, CALD1, F7, NMT2, KLC2,
ATXN2L, ATP2B3, KRTAP2-4, TUBA4B, TBX5, SPHK2, ARL2BP, AP4S1, CDC42EP4, DLC1, RBPMS, SOCS2, BAGE, CCSER2, GLYR1, IGHG1, KHK, EIF1, GPRASP1, TSPAN2, SPACA9, PIGR, EHMT1, ARHGAP35, RASAL2,
PBX2, YOD1, SSBP2, PTPN13, IL1R2, MED14, ACTG2, APLP2, H2BC4, DSTYK, WDR59, BCAS1, ANG, DZIP3, SLC23A2, HTR6, PPIL2, EMILIN2, MRPS12, LAMA2, PNPLA4, KDSR, HDAC6

Decreased expression (98):
- LIME1 (Lck interacting transmembrane adaptor 1)
- RPL13P5 (ribosomal protein L13 pseudogene 5)
- IBSP (integrin binding sialoprotein)
- POTEKP (POTE ankyrin domain family member K, pseudogene)
- ABL2 (ABL proto-oncogene 2, non-receptor tyrosine kinase)
- SCUBE3 (signal peptide, CUB domain and EGF like domain containing 3)
- ABI3BP (ABI family member 3 binding protein)
- FOSB (FosB proto-oncogene, AP-1 transcription factor subunit)
- SLC16A6 (solute carrier family 16 member 6)
- ITGAX (integrin subunit alpha X)
- MED15 (mediator complex subunit 15)
- ALDOAP2 (ALDOA pseudogene 2)
- PLAT (plasminogen activator, tissue type)
- SMAD7 (SMAD family member 7)
- SKA1 (spindle and kinetochore associated complex subunit 1)
- RBM12B-AS1 (RBM12B antisense RNA 1)
- CHRNA10 (cholinergic receptor nicotinic alpha 10 subunit)
- TOM1 (target of myb1 membrane trafficking protein)
- TMEM140 (transmembrane protein 140)
- MBL1P (mannose binding lectin 1, pseudogene)
- PAK1 (p21 (RAC1) activated kinase 1)
- OSBP2 (oxysterol binding protein 2)
- SERINC5 (serine incorporator 5)
- IGH (immunoglobulin heavy locus)
- PPP1R2C (PPP1R2 family member C)
- NAG18
- NT5DC3 (5'-nucleotidase domain containing 3)
- KRT81 (keratin 81)
- CYSLTR1 (cysteinyl leukotriene receptor 1)
- HOXB9 (homeobox B9)
- FAM106A (family with sequence similarity 106 member A)
- ANO2 (anoctamin 2)
- H3C8 (H3 clustered histone 8)
- MBTPS2 (membrane bound transcription factor peptidase, site 2)
- APBB1IP (amyloid beta precursor protein binding family B member 1 interacting protein)
- CELP (carboxyl ester lipase pseudogene)
- NLGN1 (neuroligin 1)
- SRD5A2 (steroid 5 alpha-reductase 2)
- HOXC8 (homeobox C8)
- BTF3P11 (basic transcription factor 3 pseudogene 11)
- HNRNPA3P1 (heterogeneous nuclear ribonucleoprotein A3 pseudogene 1)
- COPG2IT1 (COPG2 imprinted transcript 1)
- SLC8B1 (solute carrier family 8 member B1)
- PADI2 (peptidyl arginine deiminase 2)
- PKD1L1-AS1 (PKD1L1 antisense RNA 1)
- PCK1 (phosphoenolpyruvate carboxykinase 1)
- PBOV1 (prostate and breast cancer overexpressed 1)
- DAGLA (diacylglycerol lipase alpha)
- NMUR1 (neuromedin U receptor 1)
- GABRR2 (gamma-aminobutyric acid type A receptor subunit rho2)
- FGF23 (fibroblast growth factor 23)
- PRO2964
- SLC3A1 (solute carrier family 3 member 1)
- HOXA2 (homeobox A2)
- KRT20 (keratin 20)
- SYTL2 (synaptotagmin like 2)
- GABRP (gamma-aminobutyric acid type A receptor subunit pi)
- SFRP5 (secreted frizzled related protein 5)
- SCRT1 (scratch family transcriptional repressor 1)
- ZNF282 (zinc finger protein 282)
- CLGN (calmegin)
- TINF2 (TERF1 interacting nuclear factor 2)
- CCDC85C (coiled-coil domain containing 85C)
- IFIT2 (interferon induced protein with tetratricopeptide repeats 2)
- FRS3 (fibroblast growth factor receptor substrate 3)
- GPC3 (glypican 3)
- GABRA4 (gamma-aminobutyric acid type A receptor subunit alpha4)
- LTC4S (leukotriene C4 synthase)
- NCS1 (neuronal calcium sensor 1)
- ENTPD5 (ectonucleoside triphosphate diphosphohydrolase 5)
- TRPC5 (transient receptor potential cation channel subfamily C member 5)
- CLDN3 (claudin 3)
- CD9 (CD9 molecule)
- IRF7 (interferon regulatory factor 7)
- NAA80 (N-alpha-acetyltransferase 80, NatH catalytic subunit)
- TAS2R10 (taste 2 receptor member 10)
- HOXA6 (homeobox A6)
- FKBPL (FKBP prolyl isomerase like)
- ZNF385D (zinc finger protein 385D)
- LRP5 (LDL receptor related protein 5)
- SLC16A2 (solute carrier family 16 member 2)
- SH3GLB2 (SH3 domain containing GRB2 like, endophilin B2)
- PSTPIP1 (proline-serine-threonine phosphatase interacting protein 1)
- ANKRD13C-DT (ANKRD13C divergent transcript)
- IFT140 (intraflagellar transport 140)
- KRT12 (keratin 12)
- H2AC14 (H2A clustered histone 14)
- HOXC10 (homeobox C10)
- EEF2KMT (eukaryotic elongation factor 2 lysine methyltransferase)
- ANXA2P3 (annexin A2 pseudogene 3)
- RAPGEFL1 (Rap guanine nucleotide exchange factor like 1)
- PMFBP1 (polyamine modulated factor 1 binding protein 1)
- CDK20 (cyclin dependent kinase 20)
- CD79B (CD79b molecule)
- BHMT2 (betaine--homocysteine S-methyltransferase 2)
- NACA2 (nascent polypeptide associated complex subunit alpha 2)
- GLRA1 (glycine receptor alpha 1)
- AVPI1 (arginine vasopressin induced 1)
